Organism: Homo sapiens
Source: Enrichr library LINCS L1000 Chem Pert
Set type: genes differentially expressed after treatment with a drug or compound
Resource: https://clue.io/

Up-regulated or higher (41):
- ACTG1 (actin gamma 1)
- ADH5 (alcohol dehydrogenase 5 (class III), chi polypeptide)
- AHR (aryl hydrocarbon receptor)
- ANXA11 (annexin A11)
- APOE (apolipoprotein E)
- ARFIP1 (ARF interacting protein 1)
- ARID5B (AT-rich interaction domain 5B)
- ASCL1 (achaete-scute family bHLH transcription factor 1)
- ATOSB (atos homolog B)
- BAZ2A (bromodomain adjacent to zinc finger domain 2A)
- BCL6 (BCL6 transcription repressor)
- C1orf56 (chromosome 1 open reading frame 56)
- CAV2 (caveolin 2)
- CAV3 (caveolin 3)
- CD40 (CD40 molecule)
- CTAGE11P (CTAGE family member 11, pseudogene)
- CUL5 (cullin 5)
- FAM120A (family with sequence similarity 120 member A)
- FBXL6 (F-box and leucine rich repeat protein 6)
- GLI2 (GLI family zinc finger 2)
- GNG5 (G protein subunit gamma 5)
- GPR31 (G protein-coupled receptor 31)
- GRWD1 (glutamate rich WD repeat containing 1)
- HERC5 (HECT and RLD domain containing E3 ubiquitin protein ligase 5)
- HIGD2A (HIG1 hypoxia inducible domain family member 2A)
- ITGA2 (integrin subunit alpha 2)
- ITPR1 (inositol 1,4,5-trisphosphate receptor type 1)
- LGI1 (leucine rich glioma inactivated 1)
- MLLT11 (MLLT11 transcription factor 7 cofactor)
- NRSN2 (neurensin 2)
- NRTN (neurturin)
- NTRK2 (neurotrophic receptor tyrosine kinase 2)
- OR10J1 (olfactory receptor family 10 subfamily J member 1)
- RASGRF1 (Ras protein specific guanine nucleotide releasing factor 1)
- SHTN1 (shootin 1)
- SORBS3 (sorbin and SH3 domain containing 3)
- TCTA (T cell leukemia translocation altered)
- TIPARP (TCDD inducible poly(ADP-ribose) polymerase)
- TRIM13 (tripartite motif containing 13)
- USP14 (ubiquitin specific peptidase 14)
- ZNF816 (zinc finger protein 816)

Down-regulated or lower (81):
CDKL5, SNHG20, DAXX, PRPF18, ERLIN1, NALF2, XBP1, C2CD2, ARHGAP15, DDX4, NRP1, IPO9, CETN1, KIF13A, SNCA, CDC16, CPNE6, ABCA6, ABCA5, GAPDH, BAD, DNTTIP2, PSME2, ULK2, PTPRC,
ACTB, CES3, GTF2E2, PVR, CEP135, PTGDR2, CEND1, MFNG, EED, LAMB4, EPB41L1, KLHL35, LINC00574, BSPRY, CARMIL1, CDKL3, ALDH18A1, FDFT1, ANKRA2, ATXN2L, PPWD1, UTP25, DBI, EIF4EBP1, ETV7,
DUSP3, AKT1, BTG3, NR3C1, KRT31, CDHR1, KAT8, STX1A, ATP6V1D, INPP1, CIAO3, NR3C2, FAM149B1, NR2E3, NR2F6, IARS2, ESRRA, DIRAS3, CFAP298, RAC2, CDKN2D, MYL9, AAK1, THAP11, TGFBR2,
BCAR3, PROS1, DMD, FASTKD1, INSL3, ADAR

Gene set: CPC015 A549 24H-naltrexone hydrochloride-10.0
